Organism: Homo sapiens
Source: Harmonizome dataset Tahoe Therapeutics Tahoe 100M Perturbation Atlas
Set type: drug perturbation
Association: gene-drug perturbation associations by differential expression of gene following drug perturbation
Measurement: gene expression by RNA-seq

Increased expression (100):
PRELID2, HSP90B1, MYH9, HNRNPA2B1, ENO1, ASPH, PKM, TTC3, CALR, CANX, ANKRD36, ECT2, SPTAN1, GBE1, INTS6, EZR, HIVEP2, PPP1R15A, GOLGB1, HSPA5, PCSK5, DIAPH3, APP, VMP1, ITGB1,
CTNNA1, SPAG9, ANXA1, FNIP1, VCL, LDHA, SMAD3, DSPP, TJP1, ZSWIM6, SEC31A, MACC1, DYNC1H1, RUNX1, SRRM2, MYO1D, PICALM, ZNF638, AKAP9, SMC5, BBX, FNDC3B, CLTC, SEPTIN9, EXOC4,
EPB41L2, YEATS2, COG6, BBS9, KIAA1328, NCEH1, CDK5RAP2, GOLGA4, TMF1, EXT1, HYOU1, ANO6, WWOX, ACTN1, RAD51B, RPL41, HERC4, CSNK1A1, APLP2, AKAP13, BRIP1, HNRNPA1, RERE, N4BP2L2, BPTF,
METTL15, AFDN, LARP1B, SETX, INSIG2, P4HB, MPRIP, PGM3, SCFD1, CHST15, MT2A, UACA, DNAJC3, NUP58, TPR, MACROD2, ITPR3, FOSB, YWHAG, PPFIBP1, ANLN, ACTN4, CPNE1, LINGO2, CDK13

Decreased expression (100):
DCBLD2, SIPA1L3, PTMA, ACTG1, TPT1, IGFBP3, GAPDH, RHEX, HMGA1, TBL1XR1, SRGAP1, MATR3, AHNAK, BICD1, PHLDB2, RPL28, FTH1, NF1, ABCC3, TCERG1, UBE2E2, ZNF292, CCND1, RPL31, RPLP2,
PPP2R2A, PAX8, DLC1, PARD3, ANKRD10, SSH2, PCED1B, TMSB10, RPL32, PGK1, ANKRD28, RPS19, RPS25, SLC25A37, PPP2CA, UBE2D2, RPS6, GNAS, S100A6, MAP4, BTBD7, ANXA2, RPS29, EIF1, RPS24,
MKI67, ACACA, SETD5, HACD3, RPL5, TUBB4B, VEZT, LOC112694756, SLC25A36, ZNF207, RPL7A, SREBF2, ZFR, SBF2, PUM2, NFAT5, NDFIP1, S100A4, WWC1, MAP3K2, RAB7A, PTBP3, FIGN, RPL38, RPS23,
RFX7, DHX9, RBM25, KMT2E, NPEPPS, SEPTIN10, CDC27, CHCHD2, ARID2, ALCAM, NAA50, RPS14, F3, HIF1A, ATG7, TKT, RPS16, S100A9, RACK1, IER3, NOP58, RNF145, NUCKS1, SH3KBP1, TM9SF3

Gene set: Fusidic acid_HEC-1-A
Fusidic acid perturbation in HEC-1-A cell line (Tahoe Therapeutics)
